# BRD-K49872883

Organism: Homo sapiens
Source: Harmonizome dataset LINCS L1000 CMAP Chemical Perturbation Consensus Signatures
Set type: small molecule perturbation
Association: gene-small molecule associations by differential expression of gene following small molecule perturbation
Measurement: gene expression by L1000 assay

Increased expression (197):
TRAPPC13, CPB1, ESR1, TCEAL1, DNAJC12, GNG10, ACTR8, HMGN4, CCL8, DNAJB14, ZNF44, MAPK9, PPFIBP1, FPGT, TMEM131L, SNX4, RBBP7, NIPSNAP3B, GRIA4, KLHL29, SCGB2A1, NAT1, CDC14B, EXOG, PROX1,
PLSCR2, MID1, CCR5, TAS2R4, ZNF180, SP4, FGF20, OPA1, HS2ST1, ZCCHC10, DCUN1D1, NAE1, ZNF248, MEAF6, ZBED8, CCZ1B, TMEM165, PSG1, RAG1, CFB, HTR2C, SLF2, EOGT, TAS2R14, CLASP2,
LDLRAD4, PCP4, METTL4, CYP2U1, ROR2, CLCN5, ZFAND6, TBK1, CXCL13, TMEM14A, PSG9, TCP10L, HERC3, C5orf15, PKD1L1-AS1, GZMA, ABHD18, OXSR1, LIFR, ZFYVE16, CGA, HLA-DRB6, GSTCD, ZMYM1, HSDL2,
STX8, KCND3, OR1E1, DENND1B, FAM66D, CCDC25, IQCH, RNLS, NEB, ZSCAN9, RNF125, STXBP3, ITGA8, TLR3, ZNF701, SCN1A, BPNT1, GDAP2, GZMB, ABHD10, SAMSN1, UNC5C, CDK8, CRTAC1, C1GALT1C1,
ADCYAP1, SCGB1D2, GLOD4, OR7E24, EIF4E, VDAC3, ZMYM4, TMEM35A, CD53, FRG1, ZNF264, SCGB1D1, SUGP2, XRCC2, TRMT1L, ACTR6, RIMS2, SLC35A5, SERPINB13, NIPSNAP2, TIMM17A, NKG7, TMEM80, PAGE4, TAF5L,
LRRC40, NEK2, ZBTB20, CCDC47, OLFML1, DDX43, IL9R, AGA, PLAAT4, SMPX, PDCL, NHLRC2, UPK1A, NUP42, VEZT, SLCO1A2, RMI1, TOPBP1, SUB1, ZNF415, KRAS, KCNJ3, NMBR, DBF4B, KAT2B,
NPVF, ZFP37, UTP11, F8, APPL1, LPAR6, FERRY3, YOD1, CPOX, ANKRA2, ADRB2, ENPP4, CEP295, CBLIF, CEP76, TWF1, COPS4, MED23, CEP70, UFL1, DCAF1, DCPH1, ABI3BP, ZNF45, C10orf88,
MMP26, GMPR, PLEKHF1, EPPIN, CTSW, WFDC1, TRAPPC2, ZNF136, PSMB9, LSAMP, TAAR5, HFE, RBL1, SMC2, BMI1, CASQ1, PCMT1, IL17RB, FAM204A, AKAP7, DSCC1, ZNF652

Decreased expression (234):
DBNDD1, MARK2, CBR1, ZBTB7B, UCHL1, ITGB5, SPTBN2, GSTM2, HSP90B2P, PLEKHM2, SBF1, IRS2, SLC9D1, SLC3A2, STK25, ETS2, SOX4, MAP3K10, DPP3, GSTM1, CEBPB, MYBL2, HDLBP, TOP6BL, NOS1AP,
NR1I2, KIAA0513, GMPPA, MYO1E, MEX3D, INF2, GNB1, ATP13A2, PTOV1, SIPA1L3, TUBA4A, PLK3, RUVBL2, ELAVL1, PLEC, IL22RA1, KPTN, NINJ1, CLC, GNG5, SMG5, PGD, SPTLC2, CDK2AP2, LILRB1,
SGK2, NPIPA1, CHMP2A, IMPA2, ITGB3, CRLF1, FLNB, CTNNBIP1, HMGA1, MICALL1, PLPPR2, DNAJA4, STX1A, MYH9, VEGFB, SLC1A4, CCT5, LSS, SH3BGRL3, MDH2, HSPB1, NCF1C, LMO1, LSM14B, SH3BP2,
DHX34, DTX3, DUSP8, TMEM164, DNAAF5, RHOD, RAB3D, KDELR1, PDIA5, YBX3, ABLIM1, PLCB2, TLE3, STRN4, DAZAP1, BICRA, TMEM151B, BRPF1, PER1, MAPRE2, NPAS1, PIEZO1, TICAM1, GSTP1, RTN4,
ACTN1, PPP2R1A, RRP12, PPIB, DGKD, ADAMTS13, KDM2A, CTSD, CHST3, DNAJB2, APH1A, SLC7A5, OBSL1, CLIP3, RGS6, EIF4EBP1, TSC22D3, PPP1R14B, PRKAR1B, MYH7B, PRKD2, DDX27, KLC2, KLF3, LILRB3,
SLC15A3, PIP4K2B, ARHGEF16, UCP3, PRKCD, ABI2, HKDC1, KDM5B, CTDSP2, UNC119B, PKP1, DGAT1, RXFP3, C5AR1, CRTC1, GNB2, ELL, SLC7A1, LIMK1, MYO1B, NT5DC2, GRIK5, NFE2L1, UBAP2L, WDR1,
CLIC3, CDA, NMB, ARHGEF11, SAMD4B, ADGRG1, MARK4, FEV, EIF4H, EEIG1, CHRNE, TM4SF5, KLHL21, AMPD2, ARHGEF18, SERF2, SLC13A2, CDKN2B, RAPGEFL1, PLEKHH3, MNMIP1, RPN2, CNOT3, COL4A2, PILRB,
GORASP2, AAMP, NRSN2, DRD4, FKRP, PSKH1, GLI3, SLC7A7, RHBDF2, ZFAND5, SELENOW, PRR7, TBC1D1, PRDX6, KCNK7, PSMC4, SIGLEC5, TEX261, BST1, VPS13D, U2AF2, GRK5, DTX2, KLF6, TBC1D22A,
INAVA, HYOU1, KPNA4, SYT5, CBX6, TGFB1, RBM47, SNED1, HR, NADK, FBXO41, TET3, KLK1, CLDN15, GJB3, ARID5B, P2RX2, BHLHE40, PML, PDXK, IL36R, BCL2L11, KCTD15, SLC43A3, TCF7L1,
NUP62, SRM, MIEF1, NBEAL2, PRSS3, TCP11L1, SLC35C1, SACK1E, RIPK2
